# CRCGN015_MCF10A_48H:G03

Organism: Homo sapiens
Source: Harmonizome dataset Carcinogenome Chemical Perturbation Carcinogenicity Signatures
Set type: small molecule perturbation
Association: gene-small molecule perturbation associations by differential expression of gene following small molecule perturbation
Measurement: gene expression by L1000 assay

nifedipine 11.22 um perturbation at 48 h in MCF10A (Carcinogenome)

Increased expression (31):
- PRR7 (proline rich 7, synaptic)
- PKIG (cAMP-dependent protein kinase inhibitor gamma)
- STAP2 (signal transducing adaptor family member 2)
- RPIA (ribose 5-phosphate isomerase A)
- NPM3 (nucleophosmin/nucleoplasmin 3)
- PYCR1 (pyrroline-5-carboxylate reductase 1)
- MSRA (methionine sulfoxide reductase A)
- TLCD3A (TLC domain containing 3A)
- NT5DC2 (5'-nucleotidase domain containing 2)
- PLEKHJ1 (pleckstrin homology domain containing J1)
- NABP2 (nucleic acid binding protein 2)
- ZNF146 (zinc finger protein 146)
- ZBTB32 (zinc finger and BTB domain containing 32)
- DNPH1 (2'-deoxynucleoside 5'-phosphate N-hydrolase 1)
- SNCAIP (synuclein alpha interacting protein)
- WRAP73 (WD repeat containing, antisense to TP73)
- GSTZ1 (glutathione S-transferase zeta 1)
- E2F5 (E2F transcription factor 5)
- INPP4B (inositol polyphosphate-4-phosphatase type II B)
- TOMM40 (translocase of outer mitochondrial membrane 40)
- MYOD1 (myogenic differentiation 1)
- ZNF556 (zinc finger protein 556)
- AKT2 (AKT serine/threonine kinase 2)
- PAK1IP1 (PAK1 interacting protein 1)
- RAB5C (RAB5C, member RAS oncogene family)
- CCDC86 (coiled-coil domain containing 86)
- GPR18 (G protein-coupled receptor 18)
- DLST (dihydrolipoamide S-succinyltransferase)
- POLR1F (RNA polymerase I subunit F)
- SDHC (succinate dehydrogenase complex subunit C)
- HDHD5 (haloacid dehalogenase like hydrolase domain containing 5)

Decreased expression (34):
GRN S100A8 PDLIM1 ANXA3 KRT14 PCMT1 YY1AP1 ITGA5 ATG3 GLOD4 CCDC28A PTBP2 KIFBP MT2A PCNP GMPS ERCC5 CTC1 SREBF1 KHDC4 VPS26A CFP PDCD4 CCDC92 SLC31A2
STXBP2 TFG CDKN1B CTDSP1 MACO1 TAB2 SUPV3L1 MAFB SIGLEC15
